Gene list: CRCGN010_HEPG2_24H:B20
Species: Homo sapiens
Database: Harmonizome dataset Carcinogenome Chemical Perturbation Carcinogenicity Signatures
Description: 1-nitronaphthalene 20.0 um perturbation at 24 h in HEPG2 (Carcinogenome)
Set type: small molecule perturbation
Association: gene-small molecule perturbation associations by differential expression of gene following small molecule perturbation
Measurement: gene expression by L1000 assay

Increased expression (22):
LCN2, MAP7, MYLK, EPHB2, SNAP25, CARMIL1, MLLT11, CHN1, STIMATE, NR1H2, ABCC5, KLHL21, CCL2, PRKCH, LOC122526780, HSPA8, BPHL, NOSIP, IKBKE, POPDC3, RXYLT1, TNFAIP8L2-SCNM1

Decreased expression (20):
- ZNF586 (zinc finger protein 586)
- IARS2 (isoleucyl-tRNA synthetase 2, mitochondrial)
- MAPK13 (mitogen-activated protein kinase 13)
- GNAS (GNAS complex locus)
- LAP3 (leucine aminopeptidase 3)
- DNAJA3 (DnaJ heat shock protein family (Hsp40) member A3)
- THAP11 (THAP domain containing 11)
- DSG2 (desmoglein 2)
- TLR4 (toll like receptor 4)
- PCNA (proliferating cell nuclear antigen)
- MRPS2 (mitochondrial ribosomal protein S2)
- CCNB2 (cyclin B2)
- PPP2R5E (protein phosphatase 2 regulatory subunit B'epsilon)
- FOS (Fos proto-oncogene, AP-1 transcription factor subunit)
- USP6NL (USP6 N-terminal like)
- ERBB2 (erb-b2 receptor tyrosine kinase 2)
- PPOX (protoporphyrinogen oxidase)
- HYOU1 (hypoxia up-regulated 1)
- SLC7A5 (solute carrier family 7 member 5)
- DNMT1 (DNA methyltransferase 1)
